AMZ1
Homo sapiens, Harmonizome dataset LINCS L1000 CMAP CRISPR Knockout Consensus Signatures

archaelysin family metallopeptidase 1 (NCBI Entrez Gene Database, 155185)

Link: https://ncbi.nlm.nih.gov/gene/155185
Set type: gene perturbation
Association: gene-gene associations by differential expression of gene A following perturbation of gene B
Measurement: gene expression by L1000 assay

Increased expression (250):
S100A7, AKR1B10, ISG15, IFI27, IFI44L, CXCL12, CSTA, PHLDA1, KYNU, IFI6, FGF13, TGFBR3, STK10, EDNRB, ADH1B, KRT14, NELL2, SFRP1, TYRP1, SPRR1B, FCGBP, GPM6B, RPS4Y1, LGALS3BP, AQP3,
PI3, GCH1, COG7, RNF167, IFIT1, TUBB2A, SYNGR3, MX1, HERC5, GPR65, CALML5, IFI44, SFN, KRT1, AKAP12, SRPX, ABCA8, LPAR6, LY6D, KRT5, CDH1, OASL, HERC6, FABP4, KRT15,
KRT6A, ACTG2, ITK, FXYD3, AK4, MT1X, SORBS1, MX2, CNN1, HPGD, ADAT1, A2M, OAS1, SPINK5, NRN1, HSPB1, DDX60, GPR171, CTSC, KRT10, TFF1, NPIPB3, TMEM45A, MT2A, TENT5A,
COCH, DLK1, ERAP2, GPX3, CRABP1, S100B, ARID4A, PTPRN2, MEN1, ZNF652, CST3, PTGER4, FABP5, DSG1, NDN, PLP1, MCAM, DMD, NIBAN1, USP18, CALML3, OSTM1, CD59, PRAME, TSPAN13,
LGALS13, PDK4, GUSBP3, RSAD2, CCNB1IP1, CHRDL1, JAG1, ARHGAP15, RNF125, KRT16, DES, SNX10, ITM2A, HOXB7, LORICRIN, TFPI, SP110, SLC35A3, SPARCL1, IFITM1, AGTR1, S100P, CHP1, MARCKS, SERPINB5,
DSP, EIF1AY, TOX, CLCA1, DCHS1, BIRC3, MT1F, CD96, KDM5D, FRZB, STAT5B, MT1G, TCN1, CLCA2, IFI16, HSD11B2, MT1H, ETFB, PDZK1IP1, PTGER2, ATF3, ABCB1, KLF4, PCSK1, MGAT4A,
CCL20, PLN, MT1HL1, BCL11B, SPRR1A, TUBB2B, ALDH3A1, BTN3A2, FBXO11, NFATC3, EDN3, CEACAM1, LYPD3, MYO1C, FABP1, TRMT2B, SLURP1, RORA, CXCL5, SPRR2B, NPY1R, TAC1, HOPX, PIGP, ABCG2,
KARS1, PIK3CD, IFITM3, TMEM255A, NSG1, AOX1, LYST, GATD3, GPR18, EIF5A, RIGI, CYTL1, ACKR1, IFIT3, AP1S2, OAS3, RSL1D1, KLRB1, FLNA, LAMA4, KRT6B, RELN, XAF1, DIAPH2, RBKS,
AOC3, CRYBG1, P2RY14, CRCT1, PRF1, PDE3B, LEFTY1, GALNT12, OAS2, RNF144A, UQCRC2, FAM162A, CD36, IQGAP2, SELL, TNFSF10, C7, BEX1, FABP7, ATP1A1, CARHSP1, KMO, LMOD1, C1orf115, LINC00623,
TSPYL5, MUC5AC, MT1E, DENND4C, HLA-DRB1, LYZ, FGFBP1, ADI1, TCEAL2, IFI35, FYB1, RHOC, CAV1, CDH3, GIMAP4, GTPBP8, INAVA, MAN1A1, GIMAP6, RCAN1, CH25H, PTGER3, CXCL2, CA2, ADGRE5

Decreased expression (247):
MAP7, CHI3L1, ZBTB18, NNMT, PLAAT3, MBOAT7, SLC38A1, ZDHHC6, TIMM22, SULF1, XIC, SIRT3, SFRP4, KRT7, LIMCH1, IPO13, DDAH1, GLUL, CDH11, BASP1, BGN, SOX9, PAEP, LRRC15, MYB,
NXN, CHST2, EFHD1, ELN, CD9, G0S2, COL5A2, COMP, COL10A1, CXCL9, DOCK9, CHAC1, MZB1, PTK2B, PCLAF, SCD, LOXL1, METRN, KCNS3, ADIRF, SLC14A1, EMP3, NEAT1, BTF3P11, FASN,
POU2AF1, SEC14L1, MAP3K5, MNAT1, TCF4, KAZN, CTBP2, LRIG1, GOLIM4, CBS, SUPV3L1, BCAT2, MAP1A, CIAO3, CTSZ, SMYD3, MET, MXRA5, IL1R1, NRGN, IRX5, DOCK1, PPP1R3C, EHD2, COL5A1,
AMIGO2, SMAD7, NFKBIE, TGM2, C4BPA, PFKM, FARP1, TPST2, SC5D, TMEM259, RBX1, EML3, CP, PTP4A2, LTBP2, HPN, SIGLEC15, RAPSN, DHCR24, ADAM9, RTN3, TNNT1, MIOS, CAPN1, LMNB2,
TNS3, TPSAB1, PGGHG, CRLF1, NBPF10, PAPSS1, SLC5A6, CHST15, OSBPL3, GNA11, CLU, MUC16, DRAM1, MSLN, KIAA0040, PRDX3, NOTCH2, STEAP3, RIDA, PTPRD, SH3GL3, NCAN, ATP13A3, PLAAT4, RXRA,
MICAL2, TCF3, RAB40B, PRKCI, RUNX1, HMGB1, KIAA0930, SH3TC1, SPON2, EDRF1, LPAR1, SLC20A1, MN1, UAP1, ZNF22, BLNK, EZR, CCDC47, ARID1A, FIS1, DLX5, EIF6, MEF2C, RALGDS, BHLHE41,
PRKCZ, PBX3, VTCN1, ASPN, PDP1, LAMP5, REXO2, TBC1D12, SYNJ2, COL11A1, PPP3CA, ST6GAL1, MUC1, NFATC1, ARHGAP22, NOTCH1, GLUD2, HBD, DEPTOR, ABCC4, NPM3, SLC7A8, IRS1, FJX1, NPAS2,
MED13, AHDC1, PCDH9, FBN2, SEPTIN11, SCRG1, LRP5, GSDME, TNK2, ZNF395, PRODH, CDR2L, ADO, PPP1R14B, THBS2, ACSL5, EHD3, SERPINI1, PDE4DIP, SCARB2, PRRG1, STIP1, EIF4G3, AGAP1, REPIN1,
MYRF, NAT1, ACAT2, HIPK2, GADD45A, NACC2, PKP4, NSMF, HDGF, PYGL, TSPAN12, LDOC1, PDGFRA, DNAAF5, HIP1, RND3, GFAP, ANKRD28, SPON1, BIK, DGKZ, CCL2, TGFB1, ANAPC2, PLPP2,
FAM3C, CTIF, ACAN, FBXW2, RBFOX2, SLC31A2, SFTPC, OMG, FDPS, RAD23B, CRIP1, B3GAT1, CRYM, SLC34A2, FGG, PLEKHF1, EXT1, TMPRSS4, ZSCAN18, CHRNA1, BBS1, SIK1
